Organism: Homo sapiens
Source: CM4AI KOLF21J CRISPRi Gene Perturbation Atlas, Harmonizome

Up-regulated genes (232):
A2ML1 ACP7 ACR ADGRG5 ADH1A AGBL4 ANGPTL8 ANKRD30A ARHGAP20 ARMC12 ASB14 ATOH7 ATP13A5 AURKC AWAT1 BBS5 BCL6B BORCS8 BRSK2 BTBD18 BZW2 C1orf146 C1QL3 C1QTNF9 C22orf31
C3orf80 C7 CALHM3 CBLIF CCDC197 CCDC89 CD177 CD22 CD244 CDH9 CDSN CGB7 CHRNB2 CIROZ CLEC12A CLEC1A CMTM2 CRKL CSH2 CT55 CXCR2 CYP4A22 DAD1 DBP DEFB124
DGCR6 DHX38 DIRAS2 DLK1 DLL4 DNAJC15 EEF1D EPHB3 EPO ERBB3 ERVV-1 ERVW-1 ETDA ETS1 F13B F2RL3 FAM131C FAM9C FCMR FCN3 FGF16 FLI1 FOXC1 FOXR1 FXYD3
G0S2 GC GFAP GJB2 GLUD2 GNG13 GNGT2 GPR149 GPR55 GRAP2 GRXCR2 HAND1 HBE1 HBZ HCRTR1 HELZ HES2 HLA-DQA1 HLF HMGCS2 IGSF11 IL1R1 IL22RA1 IL23R ISL1
ITGA10 ITK JAML KCNK12 KCNRG KLRF1 LCMT2 LCNL1 LGALS2 LIMS3 LIX1 LRIT3 LRRC66 LRRC73 LSG1 LY6G6C MAJIN MCCD1 MEIG1 MMP13 MROH5 MRPL20 MTNR1B MYL5 MYOM3
NAPSA NDRG1 NDST2 NDUFS6 NEFM NFILZ NIPA2 NOD2 NOTCH1 NOTCH2NLB NPC1L1 NPHS2 NR0B1 NSG2 NXPH3 OAS2 OCM2 OR51M1 OR6B1 OTOP2 OTUB1 P2RY8 PATJ PCDHB8 PHC3
PKP1 PMP2 POU2AF2 PPCS PPIG PPP1R14D PRKAG3 PRL PROB1 PRR35 PRRT1B QPCT RAB2B RALGAPA2 RASGRP1 RBBP6 RGSL1 RIBC1 RNF222 ROPN1B RTP4 SAR1A SCGN SCN10A SDR16C5
SERPINE3 SIAH2 SIRPG SIX3 SLC13A2 SLC22A6 SLC26A8 SLC35G6 SLC37A2 SLC5A7 SLC6A7 SLX1A SNW1 SOSTDC1 SP5 SPATA22 SPATA3 SPATA31H1 SPINK14 SPOCK2 SYTL4 TACSTD2 TAS2R10 TAS2R20 TAS2R41
TAS2R5 TAT TBX21 TBX3 TEX53 TGM2 THTPA TLDC2 TMEM176B TMPPE TMPRSS7 TNFRSF9 TNIP3 TP53I13 TPPP3 TSKS TTF1 TYROBP USP17L2 UTP14A UTP3 UTS2B VIT XAF1 XKR3
ZNF285 ZNF436 ZNF615 ZNF672 ZNF701 ZNF785 ZW10

Silenced gene: LRP10
